Organism: Homo sapiens
Source: Harmonizome dataset Carcinogenome Chemical Perturbation Carcinogenicity Signatures
Set type: small molecule perturbation
Association: gene-small molecule perturbation associations by differential expression of gene following small molecule perturbation
Measurement: gene expression by L1000 assay

Increased expression (9):
- DDX10 (DEAD-box helicase 10)
- ADRB2 (adrenoceptor beta 2)
- ABCC5 (ATP binding cassette subfamily C member 5)
- SPAG4 (sperm associated antigen 4)
- COMP (cartilage oligomeric matrix protein)
- KLHL9 (kelch like family member 9)
- CDC45 (cell division cycle 45)
- EML3 (EMAP like 3)
- ATAD3A (ATPase family AAA domain containing 3A)

Decreased expression (17):
- CD44 (CD44 molecule (IN blood group))
- PCNA (proliferating cell nuclear antigen)
- GLRX (glutaredoxin)
- HSPA8 (heat shock protein family A (Hsp70) member 8)
- CCNB2 (cyclin B2)
- NT5DC2 (5'-nucleotidase domain containing 2)
- SLC25A46 (solute carrier family 25 member 46)
- HACD3 (3-hydroxyacyl-CoA dehydratase 3)
- LRRC8E (leucine rich repeat containing 8 VRAC subunit E)
- OXA1L (OXA1L mitochondrial inner membrane insertase)
- RPS5 (ribosomal protein S5)
- NUDT9 (nudix hydrolase 9)
- LMBRD1 (LMBR1 domain containing 1)
- KIF5C (kinesin family member 5C)
- PYGL (glycogen phosphorylase L)
- DYNLT3 (dynein light chain Tctex-type 3)
- RSU1 (Ras suppressor protein 1)

Set: CRCGN016_MCF10A.WT.HP_24H:B03
DMSO perturbation at 24 h in MCF10A.WT.HP (Carcinogenome)
